Organism: Homo sapiens
Source: CM4AI KOLF21J CRISPRi Gene Perturbation Atlas, Harmonizome

Up-regulated genes (269):
A3GALT2 ABCA8 ABCG5 ACKR2 ACSM4 ACTR3C ADARB1 AGBL2 ALB ALDH3B1 ALDOB AMER1 APOC2 APOC4 APOL3 APOL6 ARMCX5-GPRASP2 ARMH2 ASB4 ASCL5 ATL1 ATP5F1C AVPR2 BLVRA BRINP2
BTBD19 C10orf120 C15orf61 C20orf202 C7orf57 C9 C9orf50 CACNA1S CACNA2D4 CACNG3 CALML6 CCDC187 CD1C CD22 CD6 CD68 CD8A CEACAM16 CEACAM20 CELA1 CELA2A CEP126 CFAP107 CHIT1 CHRM4
CHRNA1 CHRNB3 CIMAP2 CLCN1 CLDN2 CLEC3A CMTM5 COL11A2 COL22A1 COQ2 COQ8B CRYGA CSNK2B CSTA CTAGE15 CTSF CUEDC2 CX3CR1 CYP4A11 CYSLTR1 DDN DEFB107B DHRS7C DLEC1 DLL4
DLX3 DOK7 DPH6 DRD1 DUSP9 ECM1 EDNRB ENTPD5 ERVMER34-1 ERVV-2 F8 FAM110D FAM181B FAM186A FAM228A FAM81B FBXO47 FCHO2 FDXR FER FGB FKBP1C FOLR1 GAS2L2 GBP3
GEMIN8 GFI1 GH2 GJB3 GLMP GLT6D1 GLUD2 GNAI3 GOLGA6L4 GOLGA8K GOLGA8R GPR149 GPR26 GRXCR2 GSTM5 HACL1 HBQ1 HCRTR2 HDC HK2 HSD11B2 HTR3C IFFO1 IL22RA1 IL26
IRF5 ITGB1 JAML KASH5 KCNA1 KCNQ5 KIF19 KLHL1 KLK11 KLK12 LAMP3 LCN12 LHCGR LIMS3 LIPH LOC107986837 LOC122526780 LPAR4 LRCOL1 LY6S MAGEB17 MAN1B1 MAP3K19 MCCD1 MDFIC2
MEIKIN MIA MINAR2 MOSPD3 MYH6 NCF1 NCOA3 NEDD8 NGB NKAIN2 NKAIN4 NR4A3 NRN1 NRSN1 NUP85 OR2F2 OR2J2 OR5V1 OR6J1 OR9H1 OSBPL5 OTP PABPC1L2B PARP2 PDE1B
PGPEP1L PHC2 PITX3 PLA2G4D PLAAT2 PLAC1 PLGLB2 PLSCR1 POLG2 PPDPFL PPP1R21 PPY PRICKLE4 PSORS1C1 PXT1 PYY R3HDML RBBP8 RBKS RBM14 RELN RHEX RHOJ RILPL2 ROM1
RORC RPL23 RSPO3 RTN1 RXRB SAMD5 SCEL SERINC4 SERP2 SIRPG SLC13A5 SLC2A4 SLC36A3 SLC45A4 SLC6A4 SMIM45 SNTN SOST SPDYE9 SPI1 SPIN3 SPINK13 SPMIP1 SPO11 TAS2R5
TBC1D28 TBC1D5 TBX19 TBX5 TCHH TCP11X2 TDRD6 TEX13B TEX48 TGM5 THOC2 THSD1 TIMM8A TLCD3A TMEM132E TMEM184C TMEM260 TMIGD2 TMPRSS6 TNFSF15 TRAPPC6B TREML2 TRIM10 TRIM2 TRIM42
TRIM47 TRIM60 TSLIG3B TUBB1 TXNL4B UBE2E3 UCP1 WFDC9 XPNPEP2 ZDHHC24 ZFAND2A ZFAND3 ZFPM1 ZIK1 ZNF556 ZNF593OS ZNF598 ZNF875 ZSCAN21

Silenced gene: IFNGR1
